Organism: Homo sapiens
Source: Harmonizome dataset NIBR DRUG-seq U2OS MoA Box Gene Expression Profiles
Set type: drug perturbation
Association: gene-drug perturbation associations by differential expression of gene following drug perturbation
Measurement: gene expression by RNA-seq

Increased expression (12):
- ROMO1 (reactive oxygen species modulator 1)
- RPL41 (ribosomal protein L41)
- COX6B1 (cytochrome c oxidase subunit 6B1)
- POLR2L (RNA polymerase II, I and III subunit L)
- MCM4 (minichromosome maintenance complex component 4)
- RNF223 (ring finger protein 223)
- RPL35A (ribosomal protein L35a)
- RPLP2 (ribosomal protein lateral stalk subunit P2)
- OLFML3 (olfactomedin like 3)
- AXL (AXL receptor tyrosine kinase)
- RPS15 (ribosomal protein S15)
- TMEM258 (transmembrane protein 258)

Decreased expression (9):
- HNRNPA2B1 (heterogeneous nuclear ribonucleoprotein A2/B1)
- EIF1 (eukaryotic translation initiation factor 1)
- MCM3 (minichromosome maintenance complex component 3)
- DDB2 (damage specific DNA binding protein 2)
- MAGED1 (MAGE family member D1)
- PRIM2 (DNA primase subunit 2)
- RPL3 (ribosomal protein L3)
- CCNY (cyclin Y)
- ACTG1 (actin gamma 1)

Set: BA-40-IU73_0.01uM
Dose=0.01uM, Nvp-baw2881, Inhibitors of Signal Transduction Pathways;Protein Kinase Inhibitors targeting KDR (Novartis, 16004702)
Link: https://pubchem.ncbi.nlm.nih.gov/compound/16004702
